Organism: Homo sapiens
Source: Enrichr library LINCS L1000 Chem Pert
Set type: genes differentially expressed after treatment with a drug or compound
Resource: https://clue.io/

Up-regulated or higher (72):
HNF4G, CHRNA9, PPARG, GTF2H3, GAPDH, KIF5C, CACNG5, ATP1A1, C5, ZNF586, CEP83, FBXL12, DLEC1, SYK, GRN, HSD17B11, UBQLN2, FOXRED2, ZYX, FZD3, DHRS7, CCL25, ATP11A, CACNG4, DPM2,
CEP76, TPI1, ADCYAP1, SMG7-AS1, CDH3, EZH1, HEMK1, ARHGEF3, JPT2, AGO2, ZPBP, IGHM, HOMER2, SH3BP5, CDC40, MPC2, ATXN10, RHOV, APOE, ARHGAP28, MELK, HLF, BIRC2, PHGDH, PHKB,
HLTF, CLDN7, HSPH1, CASP1, CCHCR1, ASGR2, EMC7, LAP3, BCL6, RAP1GAP, CEP72, HEBP1, CCDC106, GHR, NOP14-AS1, AKR1B1, AP1M2, DICER1, ASIC2, HSP90B1, KCTD5, APOBR

Down-regulated or lower (121):
- ACTB (actin beta)
- ADAM5 (ADAM metallopeptidase domain 5 (pseudogene))
- ADCK2 (aarF domain containing kinase 2)
- ADCY1 (adenylate cyclase 1)
- ADGRB1 (adhesion G protein-coupled receptor B1)
- ADGRE3 (adhesion G protein-coupled receptor E3)
- ADGRE5 (adhesion G protein-coupled receptor E5)
- AMD1 (adenosylmethionine decarboxylase 1)
- ANAPC5 (anaphase promoting complex subunit 5)
- ANK2 (ankyrin 2)
- ANKHD1 (ankyrin repeat and KH domain containing 1)
- ANKLE2 (ankyrin repeat and LEM domain containing 2)
- ANKRD12 (ankyrin repeat domain 12)
- ANKRD2 (ankyrin repeat domain 2)
- AP4S1 (adaptor related protein complex 4 subunit sigma 1)
- APAF1 (apoptotic peptidase activating factor 1)
- APPBP2 (amyloid beta precursor protein binding protein 2)
- ARHGAP33 (Rho GTPase activating protein 33)
- ARHGDIB (Rho GDP dissociation inhibitor beta)
- ARHGEF40 (Rho guanine nucleotide exchange factor 40)
- ARL1 (ARF like GTPase 1)
- ARMC8 (armadillo repeat containing 8)
- ASB1 (ankyrin repeat and SOCS box containing 1)
- ATP5MJ (ATP synthase membrane subunit j)
- ATP6V1D (ATPase H+ transporting V1 subunit D)
- ATP8B2 (ATPase phospholipid transporting 8B2)
- ATP8B4 (ATPase phospholipid transporting 8B4 (putative))
- B3GALT1 (beta-1,3-galactosyltransferase 1)
- BABAM2 (BRISC and BRCA1 A complex member 2)
- BAHD1 (bromo adjacent homology domain containing 1)
- BCAR3 (BCAR3 adaptor protein, NSP family member)
- BCAT1 (branched chain amino acid transaminase 1)
- BCL6 (BCL6 transcription repressor)
- BTN3A1 (butyrophilin subfamily 3 member A1)
- C2CD2 (C2 calcium dependent domain containing 2)
- CACNA1I (calcium voltage-gated channel subunit alpha1 I)
- CALCRL (calcitonin receptor like receptor)
- CASKIN2 (CASK interacting protein 2)
- CD81 (CD81 molecule)
- CD84 (CD84 molecule)
- CD86 (CD86 molecule)
- CDC16 (cell division cycle 16)
- CDC25A (cell division cycle 25A)
- CDK16 (cyclin dependent kinase 16)
- CDKL5 (cyclin dependent kinase like 5)
- CENPA (centromere protein A)
- CES1P1 (carboxylesterase 1 pseudogene 1)
- CES3 (carboxylesterase 3)
- CHIC2 (cysteine rich hydrophobic domain 2)
- CHL1 (cell adhesion molecule L1 like)
- CLEC7A (C-type lectin domain containing 7A)
- CLN3 (CLN3 lysosomal/endosomal transmembrane protein, battenin)
- CNOT4 (CCR4-NOT transcription complex subunit 4)
- CNTLN (centlein)
- COPS7B (COP9 signalosome subunit 7B)
- COPS8 (COP9 signalosome subunit 8)
- CRB1 (crumbs cell polarity complex component 1)
- CRIPT (CXXC repeat containing interactor of PDZ3 domain)
- CSGALNACT2 (chondroitin sulfate N-acetylgalactosaminyltransferase 2)
- CTAG2 (cancer/testis antigen 2)
- CTNNA1 (catenin alpha 1)
- CYP1A1 (cytochrome P450 family 1 subfamily A member 1)
- DAXX (death domain associated protein)
- DCAKD (dephospho-CoA kinase domain containing)
- DEGS1 (delta 4-desaturase, sphingolipid 1)
- DUSP3 (dual specificity phosphatase 3)
- EED (embryonic ectoderm development)
- EGFR (epidermal growth factor receptor)
- EIF5A (eukaryotic translation initiation factor 5A)
- ELMO1 (engulfment and cell motility 1)
- EMX1 (empty spiracles homeobox 1)
- ENOPH1 (enolase-phosphatase 1)
- EP300 (EP300 lysine acetyltransferase)
- FAM234B (family with sequence similarity 234 member B)
- FGFR1 (fibroblast growth factor receptor 1)
- FLAD1 (flavin adenine dinucleotide synthetase 1)
- FMO2 (flavin containing dimethylaniline monoxygenase 2)
- FOLH1 (folate hydrolase 1)
- GABRG2 (gamma-aminobutyric acid type A receptor subunit gamma2)
- GART (phosphoribosylglycinamide formyltransferase, phosphoribosylglycinamide synthetase, phosphoribosylaminoimidazole synthetase)
- GATA3 (GATA binding protein 3)
- GFI1B (growth factor independent 1B transcriptional repressor)
- GLRA1 (glycine receptor alpha 1)
- GNG5 (G protein subunit gamma 5)
- GPATCH3 (G-patch domain containing 3)
- GPLD1 (glycosylphosphatidylinositol specific phospholipase D1)
- GRK3 (G protein-coupled receptor kinase 3)
- GTF2E2 (general transcription factor IIE subunit 2)
- H2AC8 (H2A clustered histone 8)
- HBB (hemoglobin subunit beta)
- IDH3G (isocitrate dehydrogenase (NAD(+)) 3 non-catalytic subunit gamma)
- IKBKE (inhibitor of nuclear factor kappa B kinase subunit epsilon)
- IL16 (interleukin 16)
- KIFBP (kinesin family binding protein)
- LAGE3 (L antigen family member 3)
- LAMA3 (laminin subunit alpha 3)
- LSR (lipolysis stimulated lipoprotein receptor)
- MYL9 (myosin light chain 9)
- NENF (neudesin neurotrophic factor)
- NFIB (nuclear factor I B)
- NOC2L (NOC2 like nucleolar associated transcriptional repressor)
- NRAS (NRAS proto-oncogene, GTPase)
- OR10J1 (olfactory receptor family 10 subfamily J member 1)
- P2RY14 (purinergic receptor P2Y14)
- P2RY2 (purinergic receptor P2Y2)
- PEX11A (peroxisomal biogenesis factor 11 alpha)
- PGM1 (phosphoglucomutase 1)
- PLEKHH3 (pleckstrin homology, MyTH4 and FERM domain containing H3)
- POP4 (POP4 ribonuclease P/MRP subunit)
- PTK2 (protein tyrosine kinase 2)
- RBCK1 (RANBP2-type and C3HC4-type zinc finger containing 1)
- RPAP1 (RNA polymerase II associated protein 1)
- SACK1E (scaffolding CK1 anchoring protein E)
- SATB1 (SATB homeobox 1)
- STAT5B (signal transducer and activator of transcription 5B)
- TEAD3 (TEA domain transcription factor 3)
- TIMM17B (translocase of inner mitochondrial membrane 17B)
- TOR1A (torsin family 1 member A)
- WASF3 (WASP family member 3)
- ZC2HC1C (zinc finger C2HC-type containing 1C)
- ZDHHC6 (zDHHC palmitoyltransferase 6)

Set: CPC006 A549 24H-BRD-K19295594-11.1
